LJP005 SKBR3 24H-neratinib-10
Homo sapiens, Enrichr library LINCS L1000 Chem Pert

Set type: genes differentially expressed after treatment with a drug or compound
Resource: https://clue.io/

Up-regulated or higher (59):
- ABHD4 (abhydrolase domain containing 4, N-acyl phospholipase B)
- ACKR3 (atypical chemokine receptor 3)
- ADM (adrenomedullin)
- ATXN1 (ataxin 1)
- BPGM (bisphosphoglycerate mutase)
- CA12 (carbonic anhydrase 12)
- CD163 (CD163 molecule)
- CELF2 (CUGBP Elav-like family member 2)
- CFD (complement factor D)
- DDIT4 (DNA damage inducible transcript 4)
- DKK3 (dickkopf Wnt signaling pathway inhibitor 3)
- DNAJB1 (DnaJ heat shock protein family (Hsp40) member B1)
- ENO2 (enolase 2)
- EPHA3 (EPH receptor A3)
- ERLIN2 (ER lipid raft associated 2)
- FTH1 (ferritin heavy chain 1)
- FZD5 (frizzled class receptor 5)
- HDAC9 (histone deacetylase 9)
- HMOX1 (heme oxygenase 1)
- HSPA1A (heat shock protein family A (Hsp70) member 1A)
- HSPA2 (heat shock protein family A (Hsp70) member 2)
- HSPA6 (heat shock protein family A (Hsp70) member 6)
- HSPB1 (heat shock protein family B (small) member 1)
- IDS (iduronate 2-sulfatase)
- IER5 (immediate early response 5)
- IFITM1 (interferon induced transmembrane protein 1)
- IGHM (immunoglobulin heavy constant mu)
- IGKV4-1 (immunoglobulin kappa variable 4-1)
- IKZF1 (IKAROS family zinc finger 1)
- IRS2 (insulin receptor substrate 2)
- LEFTY1 (left-right determination factor 1)
- LYST (lysosomal trafficking regulator)
- MAN1A1 (mannosidase alpha class 1A member 1)
- MERTK (MER proto-oncogene, tyrosine kinase)
- MTSS1 (MTSS I-BAR domain containing 1)
- N4BP2L1 (NEDD4 binding protein 2 like 1)
- NFAT5 (nuclear factor of activated T cells 5)
- NPRL2 (NPR2 like, GATOR1 complex subunit)
- OPTN (optineurin)
- PHF20 (PHD finger protein 20)
- PIK3IP1 (phosphoinositide-3-kinase interacting protein 1)
- PTGER4 (prostaglandin E receptor 4)
- QPRT (quinolinate phosphoribosyltransferase)
- RAB11FIP1 (RAB11 family interacting protein 1)
- RAB11FIP2 (RAB11 family interacting protein 2)
- RHOB (ras homolog family member B)
- RRAGC (Ras related GTP binding C)
- RRAGD (Ras related GTP binding D)
- SAT1 (spermidine/spermine N1-acetyltransferase 1)
- SCD (stearoyl-CoA desaturase)
- SLC1A4 (solute carrier family 1 member 4)
- SLC30A1 (solute carrier family 30 member 1)
- SQSTM1 (sequestosome 1)
- SRD5A1 (steroid 5 alpha-reductase 1)
- STK39 (serine/threonine kinase 39)
- TFPI2 (tissue factor pathway inhibitor 2)
- TUBB2A (tubulin beta 2A class IIa)
- WIPI1 (WD repeat domain, phosphoinositide interacting 1)
- ZNF91 (zinc finger protein 91)

Down-regulated or lower (59):
- CCNA2 (cyclin A2)
- MYBL2 (MYB proto-oncogene like 2)
- CRIP2 (cysteine rich protein 2)
- SPP1 (secreted phosphoprotein 1)
- ARPC1B (actin related protein 2/3 complex subunit 1B)
- LUM (lumican)
- SLPI (secretory leukocyte peptidase inhibitor)
- BIRC5 (baculoviral IAP repeat containing 5)
- SMC4 (structural maintenance of chromosomes 4)
- KIF20A (kinesin family member 20A)
- CDC20 (cell division cycle 20)
- H2AX (H2A.X variant histone)
- CDKN3 (cyclin dependent kinase inhibitor 3)
- PLK1 (polo like kinase 1)
- STMN1 (stathmin 1)
- PLXNA2 (plexin A2)
- PCCB (propionyl-CoA carboxylase subunit beta)
- PRKCD (protein kinase C delta)
- H4C3 (H4 clustered histone 3)
- SLC1A1 (solute carrier family 1 member 1)
- TMSB15A (thymosin beta 15A)
- EZH2 (enhancer of zeste 2 polycomb repressive complex 2 subunit)
- RPN2 (ribophorin II)
- ZWINT (ZW10 interacting kinetochore protein)
- TOP2A (DNA topoisomerase II alpha)
- NEK2 (NIMA related kinase 2)
- PPIC (peptidylprolyl isomerase C)
- MALL (mal, T cell differentiation protein like)
- ANPEP (alanyl aminopeptidase, membrane)
- AKT1 (AKT serine/threonine kinase 1)
- GPD1L (glycerol-3-phosphate dehydrogenase 1 like)
- NPY (neuropeptide Y)
- CTSH (cathepsin H)
- RALB (RAS like proto-oncogene B)
- GRIA2 (glutamate ionotropic receptor AMPA type subunit 2)
- CENPA (centromere protein A)
- PTGDS (prostaglandin D2 synthase)
- CD320 (CD320 molecule)
- DLC1 (DLC1 Rho GTPase activating protein)
- MLEC (malectin)
- SKAP2 (src kinase associated phosphoprotein 2)
- CDK1 (cyclin dependent kinase 1)
- NNMT (nicotinamide N-methyltransferase)
- AEBP1 (AE binding protein 1)
- LTF (lactotransferrin)
- CDC25A (cell division cycle 25A)
- CDC6 (cell division cycle 6)
- MGP (matrix Gla protein)
- PPIB (peptidylprolyl isomerase B)
- CCNB2 (cyclin B2)
- COL3A1 (collagen type III alpha 1 chain)
- PTMA (prothymosin alpha)
- RRM2 (ribonucleotide reductase regulatory subunit M2)
- POSTN (periostin)
- CLU (clusterin)
- PDE8B (phosphodiesterase 8B)
- PBK (PDZ binding kinase)
- NUSAP1 (nucleolar and spindle associated protein 1)
- COL1A2 (collagen type I alpha 2 chain)
